# CPC006 WSUDLCL2 6H-emetine dihydrochloride hydrate (74)-0.63

Organism: Homo sapiens
Source: Enrichr library LINCS L1000 Chem Pert
Set type: genes differentially expressed after treatment with a drug or compound
Resource: https://clue.io/

Up-regulated or higher (77):
- GNAT1 (G protein subunit alpha transducin 1)
- ENPP1 (ectonucleotide pyrophosphatase/phosphodiesterase 1)
- DOCK6 (dedicator of cytokinesis 6)
- HUS1 (HUS1 checkpoint clamp component)
- RBCK1 (RANBP2-type and C3HC4-type zinc finger containing 1)
- CALM1 (calmodulin 1)
- UGDH (UDP-glucose 6-dehydrogenase)
- AAK1 (AP2 associated kinase 1)
- CMAS (cytidine monophosphate N-acetylneuraminic acid synthetase)
- STX1A (syntaxin 1A)
- GOLGB1 (golgin B1)
- CACNB1 (calcium voltage-gated channel auxiliary subunit beta 1)
- DNTTIP2 (deoxynucleotidyltransferase terminal interacting protein 2)
- PRRC2C (proline rich coiled-coil 2C)
- CCDC59 (coiled-coil domain containing 59)
- ATXN7L1 (ataxin 7 like 1)
- ITCH (itchy E3 ubiquitin protein ligase)
- HCG4B (HLA complex group 4B)
- CENPS (centromere protein S)
- KBTBD2 (kelch repeat and BTB domain containing 2)
- ASCL2 (achaete-scute family bHLH transcription factor 2)
- OXCT1 (3-oxoacid CoA-transferase 1)
- ARHGEF40 (Rho guanine nucleotide exchange factor 40)
- EPHB2 (EPH receptor B2)
- PAIP1 (poly(A) binding protein interacting protein 1)
- NR3C1 (nuclear receptor subfamily 3 group C member 1)
- PPP2R5B (protein phosphatase 2 regulatory subunit B'beta)
- GOLPH3 (golgi phosphoprotein 3)
- ASIC2 (acid sensing ion channel subunit 2)
- ATP6V0E1 (ATPase H+ transporting V0 subunit e1)
- SRCAP (Snf2 related CREBBP activator protein)
- MIS18A (MIS18 kinetochore protein A)
- CROCCP3 (CROCC pseudogene 3)
- BHLHE40 (basic helix-loop-helix family member e40)
- KAT8 (lysine acetyltransferase 8)
- OGFOD1 (2-oxoglutarate and iron dependent oxygenase domain containing 1)
- BAHCC1 (BAH domain and coiled-coil containing 1)
- ALOX5AP (arachidonate 5-lipoxygenase activating protein)
- ADAM17 (ADAM metallopeptidase domain 17)
- NALF2 (NALCN channel auxiliary factor 2)
- ARHGAP26 (Rho GTPase activating protein 26)
- ITGB2 (integrin subunit beta 2)
- BCR (BCR activator of RhoGEF and GTPase)
- CCDC33 (coiled-coil domain containing 33)
- FOXF1 (forkhead box F1)
- PWP1 (PWP1 homolog, endonuclein)
- CACNA1I (calcium voltage-gated channel subunit alpha1 I)
- ST6GAL1 (ST6 beta-galactoside alpha-2,6-sialyltransferase 1)
- WASHC3 (WASH complex subunit 3)
- DMAC2L (distal membrane arm assembly component 2 like)
- NEU2 (neuraminidase 2)
- GSTA1 (glutathione S-transferase alpha 1)
- BLVRB (biliverdin reductase B)
- APEH (acylaminoacyl-peptide hydrolase)
- ATP6V0C (ATPase H+ transporting V0 subunit c)
- FRAT2 (FRAT regulator of Wnt signaling pathway 2)
- CDC14B (cell division cycle 14B)
- NUP188 (nucleoporin 188)
- GLUL (glutamate-ammonia ligase)
- LOX (lysyl oxidase)
- SLC37A4 (solute carrier family 37 member 4)
- COPZ1 (coat protein complex I subunit zeta 1)
- TLE6 (TLE family member 6, subcortical maternal complex member)
- GINS2 (GINS complex subunit 2)
- P2RY14 (purinergic receptor P2Y14)
- NPAS1 (neuronal PAS domain protein 1)
- ALDH7A1 (aldehyde dehydrogenase 7 family member A1)
- ASCL3 (achaete-scute family bHLH transcription factor 3)
- LIMS1 (LIM zinc finger domain containing 1)
- OTOF (otoferlin)
- DNAJB4 (DnaJ heat shock protein family (Hsp40) member B4)
- NPRL2 (NPR2 like, GATOR1 complex subunit)
- EPS8L1 (EPS8 signaling adaptor L1)
- CYLD (CYLD lysine 63 deubiquitinase)
- GABRA4 (gamma-aminobutyric acid type A receptor subunit alpha4)
- AICDA (activation induced cytidine deaminase)
- ARHGDIB (Rho GDP dissociation inhibitor beta)

Down-regulated or lower (75):
ATG4B, MAPKAPK2, TAX1BP1, RTN3, ZWILCH, DDX19A, ANAPC13, CRAT, DSG2, BBS4, ATXN10, AP3S2, DMAC2, GRN, B9D2, MICALL1, PTMA, NR4A3, KNG1, IFT81, CRK, MTMR7, NRG1, SUGCT, SPINK2,
JMJD7, LDB1, RECK, CDK10, MAP2K2, FBXL6, CENPC, HSPH1, GTF2H3, BCL6, PDIA6, AKR1C3, CTBP2, IDE, EML3, NCR3, IVD, ACAA1, COLGALT2, ITGB5, HFE, IGHM, GNG5, TFEB, ZWINT,
MELK, NOTCH1, PSG3, EDNRA, BIRC2, RPL39L, TOX, NCK2, GOLGA1, BLMH, RASGRF1, IGFBP1, C5, PFKL, IGFBP6, EVI5, DPT, ANXA2P2, CD40, ACO2, IGFBP2, H2BC8, CRISP3, LIG3, IL22RA1
